CPC007 HA1E 6H-k784-3131-10.0
Homo sapiens, Enrichr library LINCS L1000 Chem Pert

Set type: genes differentially expressed after treatment with a drug or compound
Resource: https://clue.io/

Up-regulated or higher (129):
CDV3, GPC1, PSMA2, DTL, KNL1, CRTC3, TIMCC, APEH, ERLIN1, ILK, ASRGL1, NCR3, CDKN1C, FLJ42627, CRY2, ATF2, REG1CP, FOXC2, DCTD, MAP2K2, GNAI3, NTRK2, NBR1, AK2, RHOV,
GYS1, EIF1AX, UTP14A, IGHM, HSD17B11, AKR1C1, ABCA4, EPOR, CST6, UBE2C, CALY, TRIM13, BNC1, ASAP3, TAF4, ARHGAP19, ATP6V0A1, DMTN, DENND1C, DHRS12, ANP32A, BEX4, PPP6R1, PTPRJ, ASCL1,
ARL6IP1, ADCYAP1, WBP1L, DAZAP2, HAUS5, DCHS2, GPR22, KLHL26, NR0B2, CENPC, NREP, AP2S1, EDA, CCND1, GK2, NPM1, DDX52, ADRA2A, DTNB, VWA7, ALG12, CDH3, AASS, ERG, GRN,
DICER1, EPHA3, FERRY3, UBE3B, HOMER2, AMT, GPR107, AP1S1, HNF4G, COL1A1, RASGRP2, ARL4C, HCRT, MTMR7, LAP3, FBLN1, TLCD3A, CCR9, AMZ2, CTF1, CLDN7, BSPRY, FBXL12, BCLAF1, FOXRED2,
MEIS3P1, HIGD2A, FOSL2, PPM1H, HIGD1B, PHGDH, ATP6V1E1, CCL25, CHD1L, C5, HSPH1, CACNA1G, PTK2B, CDHR1, APOE, BTF3P11, HSP90B1, ADH5, BCL2L10, FAM135A, NR3C1, ALDH3A2, DERA, CFH, HEMK1,
NOTCH1, PTMA, ANK1, ZNF586

Down-regulated or lower (95):
- BCAT1 (branched chain amino acid transaminase 1)
- P2RY2 (purinergic receptor P2Y2)
- CDC16 (cell division cycle 16)
- ETV5 (ETS variant transcription factor 5)
- SLC25A14 (solute carrier family 25 member 14)
- TSPAN3 (tetraspanin 3)
- CYP1A1 (cytochrome P450 family 1 subfamily A member 1)
- HLA-DRA (major histocompatibility complex, class II, DR alpha)
- JMJD6 (jumonji domain containing 6, arginine demethylase and lysine hydroxylase)
- PSME2 (proteasome activator subunit 2)
- CTSE (cathepsin E)
- C14orf93 (chromosome 14 open reading frame 93)
- HTR5A (5-hydroxytryptamine receptor 5A)
- ALDH18A1 (aldehyde dehydrogenase 18 family member A1)
- POP4 (POP4 ribonuclease P/MRP subunit)
- GPLD1 (glycosylphosphatidylinositol specific phospholipase D1)
- MAPKAPK2 (MAPK activated protein kinase 2)
- AJAP1 (adherens junctions associated protein 1)
- ARID5B (AT-rich interaction domain 5B)
- ITIH4 (inter-alpha-trypsin inhibitor heavy chain 4)
- ATP2B2 (ATPase plasma membrane Ca2+ transporting 2)
- CCL4 (C-C motif chemokine ligand 4)
- ARL1 (ARF like GTPase 1)
- NALF2 (NALCN channel auxiliary factor 2)
- HROB (homologous recombination factor with OB-fold)
- DTNB (dystrobrevin beta)
- RNPS1 (RNA binding protein with serine rich domain 1)
- CNOT4 (CCR4-NOT transcription complex subunit 4)
- ATP5MJ (ATP synthase membrane subunit j)
- DEGS1 (delta 4-desaturase, sphingolipid 1)
- PIK3R4 (phosphoinositide-3-kinase regulatory subunit 4)
- TMEM230 (transmembrane protein 230)
- PPIA (peptidylprolyl isomerase A)
- C8orf44 (chromosome 8 putative open reading frame 44)
- DFFB (DNA fragmentation factor subunit beta)
- DDX3X (DEAD-box helicase 3 X-linked)
- RPN1 (ribophorin I)
- CDC14B (cell division cycle 14B)
- CTAG2 (cancer/testis antigen 2)
- TSC22D3 (TSC22 domain family member 3)
- CMKLR1 (chemerin chemokine-like receptor 1)
- ALG6 (ALG6 alpha-1,3-glucosyltransferase)
- EPHA3 (EPH receptor A3)
- GNAS (GNAS complex locus)
- CPNE1 (copine 1)
- EIF5A (eukaryotic translation initiation factor 5A)
- COPB2 (coat protein complex I subunit beta 2)
- SPDL1 (spindle apparatus coiled-coil protein 1)
- TP53BP1 (tumor protein p53 binding protein 1)
- EIF2B1 (eukaryotic translation initiation factor 2B subunit alpha)
- STAT5B (signal transducer and activator of transcription 5B)
- HLF (HLF transcription factor, PAR bZIP family member)
- CACNA1I (calcium voltage-gated channel subunit alpha1 I)
- PRR34 (PRR34 long non-coding RNA)
- NPC1 (NPC intracellular cholesterol transporter 1)
- ACAT1 (acetyl-CoA acetyltransferase 1)
- HLTF (helicase like transcription factor)
- HEBP1 (heme binding protein 1)
- FGA (fibrinogen alpha chain)
- DKK3 (dickkopf Wnt signaling pathway inhibitor 3)
- COL6A1 (collagen type VI alpha 1 chain)
- GTF2I (general transcription factor IIi)
- TEAD3 (TEA domain transcription factor 3)
- CLEC7A (C-type lectin domain containing 7A)
- GAD1 (glutamate decarboxylase 1)
- NUS1P3 (NUS1 pseudogene 3)
- H2BC5 (H2B clustered histone 5)
- NGRN (neugrin, neurite outgrowth associated)
- CD320 (CD320 molecule)
- IKBKE (inhibitor of nuclear factor kappa B kinase subunit epsilon)
- HAND2 (heart and neural crest derivatives expressed 2)
- HAP1 (huntingtin associated protein 1)
- EGFR (epidermal growth factor receptor)
- KRT31 (keratin 31)
- EXOC2 (exocyst complex component 2)
- CHN2 (chimerin 2)
- RBCK1 (RANBP2-type and C3HC4-type zinc finger containing 1)
- P2RY14 (purinergic receptor P2Y14)
- AUP1 (AUP1 lipid droplet regulating VLDL assembly factor)
- CAMK2A (calcium/calmodulin dependent protein kinase II alpha)
- SLF2 (SMC5/6 complex localization factor 2)
- RECK (reversion inducing cysteine rich protein with kazal motifs)
- FMO2 (flavin containing dimethylaniline monoxygenase 2)
- CMA1 (chymase 1)
- APMAP (adipocyte plasma membrane associated protein)
- ARMH3 (armadillo like helical domain containing 3)
- LYRM1 (LYR motif containing 1)
- RNMT (RNA guanine-7 methyltransferase)
- PDE4DIP (phosphodiesterase 4D interacting protein)
- AKAP13 (A-kinase anchoring protein 13)
- AAK1 (AP2 associated kinase 1)
- SYT11 (synaptotagmin 11)
- CBR3 (carbonyl reductase 3)
- ARHGAP33 (Rho GTPase activating protein 33)
- LPGAT1 (lysophosphatidylglycerol acyltransferase 1)
